Organism: Homo sapiens
Source: Harmonizome dataset Tahoe Therapeutics Tahoe 100M Perturbation Atlas
Set type: drug perturbation
Association: gene-drug perturbation associations by differential expression of gene following drug perturbation
Measurement: gene expression by RNA-seq

Increased expression (100):
- DNAJC15 (DnaJ heat shock protein family (Hsp40) member C15)
- MYH9 (myosin heavy chain 9)
- ARGLU1 (arginine and glutamate rich 1)
- SRRM2 (serine/arginine repetitive matrix 2)
- EZR (ezrin)
- MLPH (melanophilin)
- HLA-B (major histocompatibility complex, class I, B)
- FOS (Fos proto-oncogene, AP-1 transcription factor subunit)
- SLC2A1 (solute carrier family 2 member 1)
- VEGFA (vascular endothelial growth factor A)
- SYNE2 (spectrin repeat containing nuclear envelope protein 2)
- TRIO (trio Rho guanine nucleotide exchange factor)
- LOC112694756 (uncharaterized LOC112694756)
- SQSTM1 (sequestosome 1)
- JUN (Jun proto-oncogene, AP-1 transcription factor subunit)
- MGAT5 (alpha-1,6-mannosylglycoprotein 6-beta-N-acetylglucosaminyltransferase)
- APOL1 (apolipoprotein L1)
- BHLHE40 (basic helix-loop-helix family member e40)
- AFF1 (ALF transcription elongation factor 1)
- EPHB2 (EPH receptor B2)
- IGFBP3 (insulin like growth factor binding protein 3)
- HNRNPA2B1 (heterogeneous nuclear ribonucleoprotein A2/B1)
- DST (dystonin)
- NCOR2 (nuclear receptor corepressor 2)
- PPP1R15A (protein phosphatase 1 regulatory subunit 15A)
- KRT8 (keratin 8)
- LMO7 (LIM domain 7)
- NONO (non-POU domain containing octamer binding)
- FTH1 (ferritin heavy chain 1)
- HDAC4 (histone deacetylase 4)
- DSCAM (DS cell adhesion molecule)
- IGF1R (insulin like growth factor 1 receptor)
- HLA-A (major histocompatibility complex, class I, A)
- ZKSCAN1 (zinc finger with KRAB and SCAN domains 1)
- SMAD3 (SMAD family member 3)
- CDHR2 (cadherin related family member 2)
- OAS1 (2'-5'-oligoadenylate synthetase 1)
- SH3PXD2A (SH3 and PX domains 2A)
- HNRNPU (heterogeneous nuclear ribonucleoprotein U)
- HNRNPA1 (heterogeneous nuclear ribonucleoprotein A1)
- CMIP (c-Maf inducing protein)
- STYXL2 (serine/threonine/tyrosine interacting like 2)
- NFKBIZ (NFKB inhibitor zeta)
- MBNL2 (muscleblind like splicing regulator 2)
- SF3B1 (splicing factor 3b subunit 1)
- GNPDA1 (glucosamine-6-phosphate deaminase 1)
- FAT1 (FAT atypical cadherin 1)
- NDRG1 (N-myc downstream regulated 1)
- ABHD2 (abhydrolase domain containing 2, acylglycerol lipase)
- MINK1 (misshapen like kinase 1)
- DSPP (dentin sialophosphoprotein)
- SREBF2 (sterol regulatory element binding transcription factor 2)
- CGN (cingulin)
- SFTPA2 (surfactant protein A2)
- KRT18 (keratin 18)
- YBX3 (Y-box binding protein 3)
- MPRIP (myosin phosphatase Rho interacting protein)
- SLC22A23 (solute carrier family 22 member 23)
- ACIN1 (apoptotic chromatin condensation inducer 1)
- CDK5RAP3 (CDK5 regulatory subunit associated protein 3)
- AKAP13 (A-kinase anchoring protein 13)
- EEF2 (eukaryotic translation elongation factor 2)
- APOL2 (apolipoprotein L2)
- TSHZ2 (teashirt zinc finger homeobox 2)
- TNIP1 (TNFAIP3 interacting protein 1)
- SUPT6H (SPT6 homolog, histone chaperone and transcription elongation factor)
- PCK1 (phosphoenolpyruvate carboxykinase 1)
- EGR1 (early growth response 1)
- DNM2 (dynamin 2)
- KIF16B (kinesin family member 16B)
- NEDD9 (neural precursor cell expressed, developmentally down-regulated 9)
- ANXA2 (annexin A2)
- NUMA1 (nuclear mitotic apparatus protein 1)
- ACTG1 (actin gamma 1)
- SHB (SH2 domain containing adaptor protein B)
- PADI1 (peptidyl arginine deiminase 1)
- MORF4L2 (mortality factor 4 like 2)
- DUSP10 (dual specificity phosphatase 10)
- PLA2G2A (phospholipase A2 group IIA)
- RAPGEF1 (Rap guanine nucleotide exchange factor 1)
- ANXA1 (annexin A1)
- APP (amyloid beta precursor protein)
- ATP11A (ATPase phospholipid transporting 11A)
- FOSL2 (FOS like 2, AP-1 transcription factor subunit)
- MYO18A (myosin XVIIIA)
- DSCAML1 (DS cell adhesion molecule like 1)
- TUFT1 (tuftelin 1)
- TMSB4X (thymosin beta 4 X-linked)
- ITGA6 (integrin subunit alpha 6)
- ARHGEF10L (Rho guanine nucleotide exchange factor 10 like)
- HNRNPC (heterogeneous nuclear ribonucleoprotein C)
- CPNE1 (copine 1)
- RPL3 (ribosomal protein L3)
- SEPTIN9 (septin 9)
- SPTBN1 (spectrin beta, non-erythrocytic 1)
- MAML2 (mastermind like transcriptional coactivator 2)
- EFHD2 (EF-hand domain family member D2)
- CREB3L2 (cAMP responsive element binding protein 3 like 2)
- SUPT5H (SPT5 homolog, DSIF elongation factor subunit)
- HIVEP2 (HIVEP zinc finger 2)

Decreased expression (100):
GAPDH, HSP90B1, HSPA5, PDIA3, FNDC3A, TXNIP, C6orf132, PARP14, TPT1, ZBTB20, PTBP3, PAN3, AHI1, SP100, IFI6, XAF1, STAT1, PABPC1, DNAJC3, ERO1A, AP3B1, BTBD9, ARID4B, PLSCR1, UBR2,
EPSTI1, CD2AP, VCL, UFM1, MEIS2, ANKHD1, MTDH, NT5C2, TM9SF2, WSB1, N4BP2L2, DSTN, STAU1, RIGI, ZMYM2, NCOA7, GNAS, HMGB1, RABGAP1L, RPL7L1, GCC2, SPATS2L, YWHAB, CPEB4, ARL6IP1,
NUCB2, PIBF1, NRIP1, ANKRD12, ELF3, CDCP1, CDC42BPA, APOL6, TJP1, TM4SF1, ITFG1, SLC38A1, MBD5, ERC2, RPLP1, TMEM87A, EIF2AK2, HSP90AA1, FAF1, LIMA1, RUNX1, RHOBTB3, UGGT2, PERP, TMEM123,
NIPBL, ZNFX1, RTN3, NCKAP5, NIPSNAP2, MPHOSPH8, SEC62, NFE2L2, HIF1A, GORASP2, EHF, TM9SF3, MKLN1, SRP72, IRF2BP2, SEC31A, ZNF207, SPRED2, NDFIP2, ASH1L, WWOX, EIF4G3, CANX, TNFRSF21, NEBL

Gene set: Drospirenone_COLO 205
Drospirenone perturbation in COLO 205 cell line (Tahoe Therapeutics)
